# CRCGN015_MCF10A.TP53.M_24H:F04

Organism: Homo sapiens
Source: Harmonizome dataset Carcinogenome Chemical Perturbation Carcinogenicity Signatures
Set type: small molecule perturbation
Association: gene-small molecule perturbation associations by differential expression of gene following small molecule perturbation
Measurement: gene expression by L1000 assay

BRD-K63993117 102.48 um perturbation at 24 h in MCF10A.TP53.M (Carcinogenome)

Increased expression (18):
- EAPP (E2F associated phosphoprotein)
- CDKN1B (cyclin dependent kinase inhibitor 1B)
- DCUN1D4 (defective in cullin neddylation 1 domain containing 4)
- LGMN (legumain)
- PACSIN3 (protein kinase C and casein kinase substrate in neurons 3)
- TIAM1 (TIAM Rac1 associated GEF 1)
- INPP4B (inositol polyphosphate-4-phosphatase type II B)
- SPTSSA (serine palmitoyltransferase small subunit A)
- MKNK1 (MAPK interacting serine/threonine kinase 1)
- PSMD10 (proteasome 26S subunit, non-ATPase 10)
- PSMA6 (proteasome 20S subunit alpha 6)
- MBIP (MAP3K12 binding inhibitory protein 1)
- PECR (peroxisomal trans-2-enoyl-CoA reductase)
- SRP54 (signal recognition particle 54)
- PLA2G4A (phospholipase A2 group IVA)
- CADM1 (cell adhesion molecule 1)
- KCNN2 (potassium calcium-activated channel subfamily N member 2)
- ARHGAP5 (Rho GTPase activating protein 5)

Decreased expression (9):
UBE3C, PSMB8, NPDC1, HEATR1, PIH1D1, PCCB, TSPAN3, GRN, PIGT
